Organism: Homo sapiens
Source: Enrichr library LINCS L1000 Chem Pert
Set type: genes differentially expressed after treatment with a drug or compound
Resource: https://clue.io/

Up-regulated or higher (171):
PLS1, ALAS1, ARIH1, AHCYL2, KCNAB1, AKR1C3, HAB1, CD3E, ALDOB, USP22, CCDC59, COL18A1, DSG2, TJP1, GHR, CREG1, CRISP1, DCLK1, ELK1, AKAP1, CDKN2A, COPS7B, CADM4, KCNQ1, APBA1,
BIRC2, VCAM1, IGHM, CAPN9, DAPK1, AR, NRSN2, DNAH3, RAB3GAP2, HBS1L, PPIG, ATXN2L, ATF5, FZD9, CLEC16A, PIN1P1, RADX, CTBP1, CHRDL1, CCNA1, EPOR, BBIP1, ARHGAP28, C1orf35, GNB5,
GABBR1, FAM182B, BAX, GP2, COCH, LHFPL6, IGFBP1, FRMPD1, BAP1, ACOX1, CDV3, CA12, CEP68, FAM53C, MIA2, CCKBR, EMG1, C11orf71, DHRS12, ENDOU, POGLUT2, ADAMTS7, DRD1, MLLT11, CTNNA1,
IMP4, FAH, HIGD1B, ZNF91, TRIM2, ALDH7A1, AKAP10, STK10, DTX2, ABR, BFSP2, LOC220594, APBB2, ARID1A, GULP1, CCDC144A, CCNA2, GNAI3, HSPH1, CACNA1D, NOTCH1, ARL4C, IKBKB, GGA1, ITFG1,
DNMT3L, APOOL, COL6A3, CLDN15, KLHL26, DUSP1, PROS1, CACYBP, PPP2R5D, RIPOR1, NRTN, GTF2H3, DICER1, TEDC2, BMP10, PROM1, ENSA, CASQ2, NPY, NEU2, ANKRA2, CPN2, PSEN1, CLU, TLL2,
PRCP, ARHGAP11A, KIT, GP9, APOE, MTERF3, MELK, AKR1C2, MAP3K4, ARSD, HNF4A, GNAQ, DNASE1L3, ZNF451, IL27RA, CAT, BNIP3, PAGR1, NOLC1, ASAP3, PTPRC, ACADL, CYP2A6, C10orf95, TAF7L,
CA5BP1, H2AX, COPS8, CDK13, GADD45A, LAMA3, CDO1, CAPG, EDNRA, NAXD, ZNF586, CFH, SDHAF3, FBXO24, ATP6V0E1, ACKR4, MCOLN1, DST, ETV2, ATP13A1, ARPP19

Down-regulated or lower (117):
AASDHPPT, ACTN4, ACTR2, ACTR5, ACVR1, ADAM12, ADCY2, ADD3, ADM, AKR7A3, ALX3, ARHGAP25, ARID5B, ASMT, ATP2A3, B3GALT1, BAHCC1, BBIP1, CALY, CAMSAP1, CASP3, CBS, CCNC, CD44, CD6,
CDC42EP2, CDHR1, CDK5RAP3, CDKN1C, CDV3, CEP43, CEP57, CHD3, CHL1, CISD1, CLCNKB, CLIP1, CMKLR1, COA1, COL4A6, COL6A1, CROCC, CSPG5, CTRL, CYP2A7P1, DAXX, DBP, DDX3X, DEGS1, DMAC2L,
DNAH17, DNAJC6, DOCK6, DPH5, DSP, EIF4A1, ELK4, EPHA3, EPO, ERLIN1, EXOSC4, FAM149B1, FBXO11, FBXO28, FGA, FGFR2, FHL2, FTSJ1, GABRR2, GAS2, GHITM, GNG11, GPR137, GRIN1, GUF1,
H3C8, HFE, HILPDA, HMG20B, HROB, IFNA2, JMJD6, JPT2, KCNA6, LPGAT1, MAPKAPK2, METRN, MPP3, MYO1F, NIPSNAP1, NRP2, NUS1P3, NUSAP1, OXA1L, PCM1, PGRMC1, PRDX6, PRR15L, RBM48, RECK,
RFX5, RUVBL1, SH3BP5, SMNDC1, STAT5B, TMCO1, TRIO, TSPAN3, TUBB6, USP14, VPS72, ZC2HC1C, ZNF783, ZNF79, ZNHIT2, ZNHIT6, ZSCAN12

Gene set: CPC007 HT29 6H-trichostatin a-10.0
